Nociceptor Raga-Mtorc1 Generator Neuropathic GSE113941 2
Mus musculus, Enrichr library RNAseq Automatic GEO Signatures Mouse

Study: GSE113941
Set type: genes differentially expressed between conditions of a GEO RNA-seq study

Up-regulated or higher (250):
1600029O15Rik, 2310022A10Rik, 2810039B14Rik, 4931440P22Rik, Acp6, Adipoq, AK010878, Aldh2, Alox8, Anapc13, Apod, Apol6, Arhgap31, Arhgef2, Arhgef4, Arl5c, Atf7, Atp5f1c, Atp6v0e, Atrip, AU019823, B4galt7, Birc3, Brip1, C730034F03Rik,
Cbr1, Ccdc121, Cckar, Ccz1, Cdh18, Cdkal1, Cep128, Cep89, Cep97, Cfap410, Cfap45, Cfh, Cgref1, Chrna1, Chst10, Churc1, Clca3a2, Cndp1, Col3a1, Comt, Cplane2, Ctf2, Cxcr2, Cyb5d2, Dab2,
Dcaf17, Dclre1b, Dcn, Ddx20, Dennd2a, Depdc5, Dhdh, Dnajc11, Dpep2, Dynlt1c, Echs1, Lbp, Emc7, Eme1, Etl4, Exosc5, Fbln1, Fn1, Fry, Frzb, Gad2, Gm10222, Gm10240, Gm13167, GM13225,
Gm13370, Gm13928, Gm14418, Gm14648, Gm15950, Gm18492, Gm20768, Gm21854, Gm29216, Gm42814, Gm4767, Gm4925, Gm7882, GM9817, Golga3, H2-T7, Hbb-bs, Hdac1, Hook2, Hook3, Hpgds, Idnk, Iigp1, Ikbkg, Ilf2,
Ing4, Iqgap3, Irak1, Jmjd4, Kat7, Kcnip1, Klhl41, Ldah, Lef1, Letm1, Lima1, Limk2, Lingo1, Litaf, Loxl2, Lrp5, Lrrc61, Ltf, Lypd1, Lypla1, Mark4, Mars1, Mdp1, Med1, Mettl3,
Mlxipl, Mmel1, Mmp8, Mmp9, Mpv17l, Mrpl15, Mrps14, Mrps26, mt-Co1, mt-Co2, mt-Co3, mt-Cytb, mt-Nd2, mt-Nd3, mt-Nd5, Mtrnr2l7, Myl12a, Nanog, Ndufa12, Ndufab1, Nif3l1, Nme7, Nmnat1, Noa1, Ociad2,
Ocrl, P3h3, Parp3, Pbld2, Pcdhb4, Pde4c, Pde6g, Pgk1-rs7, Pigl, Pilra, Plaat3, Pnma8c, Pnpla2, Poldip2, Pole3, Polg2, Poli, Pomt1, Ppip5k1, Prodh2, Proser3, Prx, Psmb11, Ptgds, Pus7,
Rasgrf2, Rasgrp2, Rbm5, Rbpj, Ripply3, Rmi2, Rpl10-ps3, Rpl10a-ps1, Rpl21-ps15, Rpl35rt, Rps29, Rsad1, Rsph9, S100a9, Samd15, Scyl3, Sec23ip, Setd4, Sfxn4, Shcbp1, Ska3, Slbp, Slc1a3, Slc22a6, Slc25a3,
Slc25a43, Slc2a3, Slc72a1, Sms-ps, Spink10, Srfbp1, Stradb, Sumf2, Sumo1, Synb, Tango2, Tax1bp3, TAZ, Tbc1d24, Tbl3, Tbrg4, Tcp1, Teddm1b, Tmed10, Tmem143, Tmem209, Tmem45a, Tmem80, Topbp1, Trim12a,
Trim6, Trmo, Trpc4ap, Tyr, Uchl5, Ushbp1, Utp11, Utp14a, Vim, Vps53, Vwa1, Wdr89, Wwtr1, Xaf1, Ythdc1, Zan, Zar1, Zbtb25, Zbtb45, Zc3hc1, Zfp1003, Zfp169, Zfp202, Zfp607a, Zfp940

Down-regulated or lower (250):
1110032F04Rik, Aar2, Abcc5, Abhd17b, Actr2, Actr3b, Adam23, Add2, Aftph, Ahdc1, AI314180, Akap11, Alkbh5, Ap3m2, Apba1, Arfgef2, Arhgdig, Arl4d, Arl6ip1, Armc8, Arpc4, Arpin, Asb13, Asphd2, Atl2,
Atp1a1, Atp1b3, Atp6ap1, Atp6v1b2, Atp6v1h, Atxn7l3b, Auts2, Bcas2, Birc2, Bnip2, Bnip3, C2cd4c, Cadm1, Camk2d, Camta1, Capn12, Carm1, Cbx6, Cc2d1b, Ccdc25, Ccdc43, Ccni, Cct8, Cd3d, Cd99l2,
Cdk14, Cdk9, Celf4, Cerk, Chn1, Chuk, Cmip, Cnih1, Cntd1, Colgalt2, Cpe, Cpeb2, Cplx2, Cse1l, Csnk2a2, Ddx3x, Degs1, Dhcr24, Dpysl2, Dusp5, Ebf1, Efhd2, Efna5, Eif4a1, Eif4e3,
Elavl2, Elavl3, Emc1, Emc8, Epn2, F8a, Fam199x, Fgf13, Fgf6, Fktn, Gcnt2, Gfod1, Glrx5, GM10718, Gm11225, GM42742, Gm45015, Gm9843, Gmfb, Gnai3, Gnb1, Golga7, Golga7b, Gpr161, Grm7,
Gtf2a1, Hace1, Hcn3, Hdac9, Hnrnpk, Hnrnpll, Hpf1, Hsf2, Hsp90ab1, Idi1, Ipmk, Iqcb1, Ireb2, Irf2bpl, Isl1, Kcnd1, Kcng2, Kdm2a, Kdm7a, Khdrbs2, Klf7, Klhl21, Klhl28, Klhl31, Lgmn,
Lmf2, Ebf3, Mapt, Marf1, Mfhas1, Mnt, Mob4, Mrpl12, Msn, Myt1l, Naa30, Nampt, Napg, Nat9, Nol4l, Nova2, Nsmce3, Nuak1, Nudt21, Nudt3, Nup93, Nyap1, Pabpn1, Paip1, Panx1,
Pbx2, Pcdhb21, Pcdhga8, Pcgf3, Pcmtd2, Pfdn2, Pgm2l1, Phf21a, Plec, Ppp2r5a, Ppp3ca, Ppp6c, Prkar1a, Prkca, Prkci, Prrc2b, Ptms, Purb, Tns1, Rasgrp1, Rbfox2, Rbm12b2, Rbm15b, Rbms1, Rc3h2,
Retreg1, Rgmb, Rgs3, Rgs7bp, Rit1, Rpgrip1, Rpn2, Rrp8, Rtn1, Rybp, Satb1, Scamp1, Scd2, Scrn3, Sdcbp, Sec61a1, Selenoi, Sema3g, Sesn1, Setd7, Sgip1, Sgpp1, Sgsm2, Sgta, Sharpin,
Siah1a, Slc12a2, Slc25a11, Slc27a4, Slc35a5, Slc9a6, Slx1b, Smarca2, Snap25, Spata13, Spock2, Spred2, Spry2, Srsf6, Ssbp3, Stk11, Stk24, Syndig1l, Syt4, Tanc2, Taok1, Tbc1d10b, Tfb2m, Thsd7a, Tkt,
Tm9sf2, Tmem167b, Tmem229a, Tmem35a, Tomm34, Tomm40l, Tomm6, Tor1aip1, Trappc2, Trim2, Tsc22d3, Ttl, Ttll12, Ube2m, Ube2n, Ube2s, Ubtf, Usp35, Usp6nl, Vps33a, Wdr37, Wtap, Zfhx3, Zfp26, Znfx1
